Organism: Mus musculus
Source: Enrichr library HDSigDB Mouse 2021
Set type: gene signatures collected for Huntington's disease research
Resource: https://www.hdinhd.org/

Genes (1270):
Gcsh, Flot2, Galnt9, Tcirg1, C1qc, Slc1a2, Rbpj, Golga7b, Nudt19, Plxna1, Col6a3, Bin2, Paqr7, Fah, Slc29a3, Cabp1, Kcnh7, Arsg, Kcnc1, Nrxn1, Cckbr, Ptgds, Fmnl2, Hps3, Wnt2b,
Dtl, Ifit2, Arhgef26, Myo6, Fgfr3, Evi2a, Ctsc, Gpr37l1, Nab1, Caskin1, Kcnj9, Pmp22, Slc25a19, Pkp4, Cyp27a1, Rell1, Eps15, Ifi27l2b, Cryab, Slc9a9, Lgals8, Nmi, Irak2, Col19a1, Trim36,
Aph1b, Cecr2, Plcb4, Anln, Kif13a, Sash1, Rorb, Lcp2, Nfia, Kcnk4, Sema4g, Heph, Gatad2a, Srcin1, Cers2, Kcnd3, Slc22a4, Txnip, Als2cl, Msi2, Fxyd6, Itga6, Wdfy2, Miga2, Add3,
Tmem229a, Arhgap30, Dgkz, Faah, Lcp1, Lifr, Nuak1, C1qa, Ssh3, Prkd2, Brinp3, Hmbox1, Calhm2, Extl1, Otud7b, Hr, Tmem44, Vsir, Rassf4, Gabbr2, Vsig10l, Aifm3, Usp49, Nckap1l, Arhgap23,
Kcnc4, Srrm4, Gabrq, Fmn1, Fmo5, Iqch, Slc38a2, Nos1ap, Dnajb2, Rasal3, Ssh2, Cdh20, Acp1, Ttll5, Sp110, Pycard, Drc5, Hsdl2, Fam81a, Slc13a1, Podn, Dtx4, Olfml3, Igfbp2, Gnas,
Rpl34, C1qb, Csgalnact1, Npas3, Slc66a1, Asic2, Tmem215, Blnk, Specc1, Gab1, Ubxn2a, Chrm3, Abi3, Kcnmb4, Pde3b, Hps1, Synm, Tmem106a, Adam17, Clmn, Stx17, Ddhd1, Ang6, Tmem144, Katnal1,
Frmpd1, Tmem132d, Ndufa12, Tcf4, Pfkfb4, Ccdc15, Lgals3bp, Syt13, Arrdc2, Morn1, Nvl, Nol4l, Triobp, Cxxc5, Adra2a, Il17rb, Sass6, Adgre1, Grn, Pik3cg, Mobp, Il6st, Lhfpl2, Csf1, Rasl11b,
Bdnf, Ndrg2, Mir100hg, Slc4a2, Apc, Erbb3, Lgi3, Sertm1, Pcdh15, Vwa3a, Gbgt1, Nectin3, Nfe2l3, Litaf, Necap2, Insig1, Fgf1, Fxyd7, Zyx, Cpeb1, Tnfaip8, Ctps2, Asap2, Gng4, Spsb1,
Lsp1, Ccn4, Adamts4, Nfib, L3mbtl1, Pamr1, Slc27a1, Hfe, Oma1, Mical1, Hexb, Itpr2, Tmie, Gfra1, Rbm47, Tmem108, Lama2, Renbp, Macf1, Rasgrp3, Nrxn2, Elf1, Vps52, Ptprs, Wnt7b,
Dnai1, Apod, Ndufs5, Sema4a, Pappa2, Ankrd44, Ak4, Rnps1, Dock1, Aldh7a1, Akap7, Clic4, Nacc2, Dner, Lmf2, Rec8, Satb1, Gprasp3, Vps8, Pcdh8, Nemp2, Col12a1, Selplg, Grm8, Galm,
Hs3st2, Aqp4, Myo9b, Gca, Sox9, Sfswap, Impg1, Ptpn3, Pdlim4, Tspan17, Bmp2k, Ctbp2, Disp2, Fcer1g, Epb41l2, Kcnj6, Dmp1, Ighm, Cpne4, Dst, Capn3, Rnf152, Col11a2, Ccnd1, Pax6,
Kif17, Six4, Spef2, Adamtsl1, S1pr1, Creb5, Cysltr1, Padi2, Nckap5, Kcnj3, Hipk2, Lpar1, Nfix, Ccp110, Unc5b, Gnai2, Lypd6, Rxfp1, Xirp2, Camk2n2, Slc43a2, Slc17a6, Psd2, Ppp2r3a, Ntng2,
Ankrd16, Dnm2, Kcnt2, Yeats2, Tmem178b, Cux2, Adcy6, Mbp, Slc38a6, Bmpr1b, Arhgap44, Phldb1, Maf, Chd5, Tead1, Ptch1, Galc, Acss2, Slc8a1, Hsd17b7, Cacfd1, Ptprd, Clcc1, Nwd1, Sipa1l2,
Bcl9, Mid1ip1, Zbtb16, Arhgef10, Parp14, Tex47, Gjc2, F11r, Trib1, Epha3, Plekhg1, Qtman, Tgfbi, Rsph10b, Tjap1, Aldoc, Adgrg1, Foxred2, Rgma, Glb1l, Tmem63a, Ccn1, Gprc5b, Ipcef1, Tril,
Cbfb, Vwa5b1, Pou2f1, Lfng, Chrm2, Lama3, Pex11g, Slit1, Bche, Grk2, Gns, Smyd1, Kif21b, Mansc1, Tifab, Gabra5, St8sia5, Adamtsl4, Stard13, Myorg, Rad1, Plekhg3, Orc1, Senp5, Slc44a1,
Daam2, Rps6ka1, Shank1, Pde1a, Emx1, Hyi, Synj2, Bod1, Adap2, Shisal1, Kif1c, Vmac, Tubb4a, Pcsk6, Syt7, Scn5a, Tmem125, Lat2, Irs1, Dhcr24, Strip1, Bhlhe22, Dlgap1, Gfap, Lpcat3,
Tyms, Iqck, Cnih3, Tbc1d22a, Zmynd8, Prr5l, Tarbp1, Dnase1l2, Trhde, Acadl, Htr1a, Shtn1, Etnppl, Bin1, Abcc3, Stx3, Nav2, Idua, Shisa4, Sulf1, C1qtnf1, Foxn3, Arhgap25, Nelfb, Hspa8,
Itgb4, Gpr68, Adgrg2, Gpc5, Kif13b, Mturn, Cmtm3, Tmem25, Sytl2, Gatm, Cd63, Ppfibp2, Epha10, Sla, Zdhhc8, Lrp5, Gldc, Pigv, Plin4, Parva, Rassf2, Efhd1, Cd84, Grik1, Trpv3,
Cntn2, Lipa, Slc8b1, Bhlhe40, Farp1, Dok5, Zfpm2, Nipa1, Hopx, Kctd14, Gabra3, Septin4, Cyfip1, Ddo, Ror1, Rprm, Msi1, Ncan, Plxnb1, Ccn2, Vsnl1, Carmil1, Fcgr2b, C1ql3, Cabyr,
Galnt16, Asah2, Sft2d2, Septin8, Dnhd1, Rplp1rt, Ranbp3l, Prox1, Mta3, Ank1, Bean1, Gng2, Ptprt, Plcxd2, Olig2, Crlf3, Rftn2, Lrfn2, Bmp3, Tlr3, Kcng4, Cdh2, Cdk14, Desi1, Igfn1,
Aldh1l1, Gfpt2, Gng12, Adra1a, Pcdh7, Btg3, Prdm8, Cbs, Wscd1, Qsox1, Slit2, Ppp1r14a, Tgfbr2, Ncald, Csf3r, Fezf2, Kcnmb2, Col5a1, Sstr3, Maob, Nfatc1, Pex5l, Pla2g4a, Slc36a1, Sez6l,
Edil3, Pus7, Nsmf, Sall1, Myh3, Lypd6b, Gpr26, Arhgef10l, Hs3st1, Slc17a7, Slc35e3, Spata31f3, Mcam, Fam20a, Dact1, Gnb1, Cplx3, Depdc5, P3h4, Abca7, Fgf5, Sema5a, Pdzrn3, Edem1, Septin9,
Hapln2, Myo1f, Galk1, F3, Itgb2l, Dzip1, Grik4, Socs2, Depdc7, Map4k4, Id2, Pnpla7, Srebf1, Rab31, Hpgds, Mapk11, Srp9, Gjb6, Plch1, Matn2, Mog, Cntfr, Cntrl, Ephb2, Tmem260,
Wls, Luzp2, Miat, Csrp1, Mtcl2, Cd81, Col24a1, Cdc37l1, Map4, Dapp1, P2ry13, Tnfaip8l2, Mertk, Atf7, Tdg, Hunk, Camk1, Agl, Nr2f2, Plekhb1, Vav1, Hcn1, Cpne7, Slc9d1, Lrrc2,
Myo1e, Cth, Gfra2, Camk2g, Gfm2, Nde1, Agpat4, Dock9, Phka2, Xylt1, Usp54, Tmem255a, Whrn, Tmem200a, Ncf1, Neurod2, Man2b1, Mgat5, Ank2, Dlc1, Lix1, Ttyh2, Ptprz1, Podxl2, Limk1,
Sulf2, Plxnb2, Tfcp2l1, Syt17, Tgfb1i1, Olfml2b, Odad4, Stmn2, Commd7, Mal, Timp4, Sqle, Slc4a8, Basp1, Chdh, Sc5d, Trbc1, Plekhh1, Tox, Gnpda1, Srpk3, Bcas1, Unc5d, Notch1, Slc12a4,
Prss35, Mfn1, Kcnk12, mt-Ta, Adcyap1r1, Slc38a9, Cep97, S100a10, Scg3, Dock8, C5ar2, Sall3, Adamts10, Adcy1, Snrnp35, Cdh24, Atp6v0c, Swap70, Pllp, Eif4g3, Gpnmb, Abhd3, Arap1, Emx2os, Selenop,
Avpr1a, Tcea2, Plbd2, St8sia1, Cd247, Slc7a2, Aebp1, Stard9, Shisa6, Ern1, Nectin1, Unc13b, Pls1, Igfbp5, Spata6, Cav2, Rai14, Trak2, Tmem163, Krt12, Klhl32, Plcl1, Tdrd5, Tatdn3, Ints13,
Fat1, Hpgd, Garnl3, Zic5, Fancc, Trabd2b, Tmbim1, Pde8a, Alox12b, Ganc, Micall1, Rims3, Plekho2, Abca9, Hepacam, Agt, Pygm, Itgb5, Mast1, Bcan, Efhd2, Fut10, Hapln4, Ptgs1, Psmb10,
Kcnk3, Cc2d2a, Adcy7, Pcdh20, Npepl1, Elovl7, Gas1, Rfx4, Stk38, Coro6, Lhx2, Rpph1, Cdk5rap2, Rassf5, Efemp1, Map3k7, Wasf3, Igsf8, Cd33, Pfpl, Hk2, Bend3, Il10ra, Rsrc1, Mlxipl,
Npc1, Slc9a8, Itpkb, Stab1, Prune2, Ndrg1, Aldh1a7, Grk3, Rps18, Grp, Wwox, Catsperz, Ezr, Gprin1, Wasf2, Nptx1, Cyth4, Obsl1, Phactr2, Ebf3, Prkd3, Kcnab3, Angptl1, Tgfbr1, Ly86,
Hivep1, Fam228b, Dlec1, Cyp20a1, Fam53b, Rnf213, Insc, Cldn11, Serpini1, Fads2, Rpl29, Ccdc3, Adra1d, Acsf2, Tmem245, Atp1a2, Entpd5, Elfn1, Tmem132c, Serinc2, Itgam, Tex261, Ttc9b, Aatk, Fhod3,
Znrf2, Eya4, Gcnt4, Metap1d, Slc1a4, Robo3, Impg2, Mag, B4galt1, Atp8b1, Lyn, Pvt1, Alpk1, Olfm1, C3ar1, Hsd11b1, Tshz3, Sidt1, Manba, Ptpru, Mroh1, Rtkn2, Vav2, Lgmn, Nrbp2,
Wrn, Il16, Hspb8, Scara3, Sorbs3, Arhgef11, Lgals6, Lpcat2, Sox5, Prc1, Rasa3, Cpox, Unc80, Nfkbie, Pop4, Zmiz1, Boc, Ptgs2, Pcdh9, Msl3, Arhgef28, St18, Pacs2, Kif16b, Homer2,
Rnf26, Cd274, Kif1a, Nptxr, Luc7l2, Plpp3, Ctsf, Bmp1, Hadh, Sphkap, Vip, Hmgn2, Cacna1d, Ntn5, Sema6d, Flvcr1, Pak1, Sypl2, Gpr37, Cep170b, Ccdc12, Rusf1, Scarb2, Slc6a1, Astn2,
Glul, Herc6, Vangl2, Slc6a11, Pparg, Krt20, Sh2b2, F2rl2, St3gal6, Sspn, Slc25a18, Plxnb3, Galnt5, Ppara, Nxph3, Prickle3, Gpr84, Rinl, Xaf1, Arhgef1, Daglb, Plxdc2, Dnah9, Nr2f1, Cracd,
Msn, Tnfaip6, Tmem200c, Cd180, Csmd2, Dscam, Neb, Nr4a2, Fgfr2, Prdm1, Thrsp, Tmem278, Sned1, Slc60a1, Cnp, Cd34, Fam107a, Ermn, Rhog, Lrp4, Rapgef3, Cck, Ttbk2, Sh3d19, Apbb1ip,
Wnt9a, Qdpr, Smoc2, Mgat3, Csf1r, Nfasc, Vegfa, Gcnt1, Rab3il1, Nudt4, Nrn1, Cercam, Abca1, Plekha7, Ppp1r26, Slc39a2, Arhgap42, Hjurp, Cpne9, Sel1l3, Rnf146, Lair1, Runx2, Slc30a2, Cadps2,
Cbln1, Scn7a, Ntsr1, Sdk2, Tmem98, Stmn1, Fgf18, Fnbp1, Tspan2, Muc3a, Icam1, Vamp1, Myl4, Gli2, Crhr1, Gk5, Rcor3, Npr3, Tafa1, Nuf2, Tnni1, Fa2h, Dock5, Arfgef2, Scube1,
Ifngr1, Igdcc4, Plp1, Pacsin3, Kcnj16, Lrp8, Sema6a, Stx1a, Pdlim1, Lss, Mafb, Stac2, Laptm5, Phlda3, Cfhr4, Ptprk, Grin3a, Ifit3, Rasgrf2, Gna13, Epop, Crocc, Stxbp3, Pbxip1, Adamts1,
Snx33, Tmem119, Dnah5, Nr2e1, Aspa, Rrbp1, Col11a1, Slc37a2, Akap13, Prex1, Alox5, Stard8, Cntnap4, Paqr8, Akna, Pigz, Dusp15, Runx1, Laptm4b, Mob3a, Gjc3, Neurod6, Elavl2, Tbr1, St6gal1,
Upk1b, Gsap, Adam11, Mcmdc2, Frrs1, Rfx5, Nwd2, S1pr5, Nfe2l2, Vwa5b2, Mast4, Efr3a, Atp1b2, AW551984, Atp13a4, Tmem196, Prdm16, Rusc2, Bco2, Nav3, Ildr2, Asrgl1, Lsm11, Abi3bp, Hus1,
Rtn4r, Prr36, P2rx4, Plaat3, Dclre1c, Cort, Hdac1, Appl2, Steap3, Tox2, Gdf11, Ckap4, Dok7, Eps8, Igsf1, Rims1, Spaca6, Myo7a, Akr1b7, Optn, Dkk3, Adamts9, Lamp1, Rcbtb1, Slc30a3,
Dock10, Adamts16, Iqsec3, Slco2b1, Satb2, Efs, Pon2, Nsun7, Gna12, Daam1, Tex52, Smox, Adnp, Tyrobp, Mboat1, Lbh, Megf10, Spns2, Mdga1, Marchf8, Tmem151b, Ttc28, Fxyd3, Pld1, Adam33,
Cgrrf1, Ston2, Mical2, Kndc1, Zfp36l2, Cyb5d2, Slc12a2, Phkg1, Kcna6, Dact3, Baz2b, Klhdc7a, Acaca, Camk2d, Kcnc2, Agbl4, Enpp2, Dhtkd1, Ephb3, Cdk18, Cadm1, Lingo1, Tbxas1, Folh1, Mob3b,
Ncapd2, Adgra1, Gstm2, Lsamp, Rtn4rl2, Tcp11l1, Eif2ak4, Sparcl1, Dipk2a, Spg11, Pik3cd, Kcnq4, Zeb2, Mtmr10, Fam181b, Tulp3, Noc2l, Nbas, Pomt1, Btbd3, Disp3, Cdan1, Serpinb8, Nkain1, Wnt4,
Rnase4, Rspo2, Zfat, Unc93b1, Hivep3, Vash2, Nrp2, Pxn, Bfsp2, Ccdc136, Dyrk2, Prss12, Slitrk1, Frmd4a, Cadps, Dusp16, Zbtb7c, Il33, Fam163a, Fads6, Tmem141, Gramd4, Tent5c, Cenpw, Fgd2,
Pter, Dbndd2, Tle3, Phka1, Rmnd1, Ptpdc1, Dkkl1, Kirrel2, Il1rap, Ssh1, Sdk1, Cuedc1, Rnf13, Elavl4, Fgd6, Neat1, Rspo3, Clstn2, Ryr2, Il17ra, Chrna4, Golm1, Notch2, Slc14a1, Ano4,
D2hgdh, Nrip3, Cacna1g, Cbln2, Mir186, Hrh1, Ptprc, Lcat, Prodh, Cep85l, Myrf, Ctss, Adcy2, Trmt9b, Acsl6, Slc1a3, Spi1, Zdhhc22, Arl4c, Ly6g6e, Myo10, Ly6e, Fes, Plau, Pkd1,
Pygb, Snhg11, Rdx, Polq, Vxn, Mvp, Pip5k1c, Ticam2, Rgs11, Myo1d, Il21r, Cnot12, Opalin, Cd38, Slc7a11, Medag, Tspan33, Apba2, Gpld1, Arhgef19, Abhd14b, Rgs12, Tom1l2, Hspa2, Ccn3,
Atp2b4, Echdc1, Aox1, B2m, Tns3, Tlcd1, Prkcd, Lamp2, Muc6, Ccdc190, Zbtb5, Pttg1, Necab3, Oxtr, Ppm1e, Dnah11, P2ry12, Dip2a, Kif5a, Map4k2

Gene set: Mouse Glia-Enriched Genes PMID30811995
Study: PMID:30811995
